Set: Lithium-Chloride
Species: Homo sapiens
Database: Enrichr library LINCS L1000 Chem Pert Consensus Sigs
Set type: genes differentially expressed after treatment with a drug or compound
Resource: https://maayanlab.cloud/sigcom-lincs/#/Download

Up-regulated or higher (247):
ABAT, ACKR1, ACTN4, ADGRA3, AGO2, AKAP12, ALDH1A3, ALOX5, ANOS1, AP3D1, ARFGEF2, ARG2, ARHGEF40, ARNT2, ASPM, ATAD2, BCLAF1, BTG3, CADM1, CAMSAP2, CBS, CBX1, CCDC86, CCND2, CCP110,
CD209, CD36, CD40, CFD, CHERP, CHN1, CHSY1, COL11A1, COL15A1, COL9A3, CREB3L2, CRTC3, CSE1L, CSGALNACT1, CTNNAL1, CTSZ, CYTIP, DDB2, DDX21, DDX39A, DDX46, DGKD, DHRS2, DKC1, DNAJA1,
DNAJB1, DNAJC2, DNMT1, DSE, DTL, DVL3, EGR1, EHD3, EIF3B, EIF4G1, EIF5B, ELAC2, ELK3, ESPL1, EXOSC10, F13A1, FABP6, FANCA, FANCI, FARP1, FBXO21, FEN1, FGFR1, FHL2, FKBP11,
FKBP4, FNDC3A, FOXM1, FOXN3, FSD1, FTSJ3, GNAS, GOLGA8A, GREM1, HAT1, HAUS3, HBB, HERC5, HGS, HHEX, HLA-DQA1, HMGA2, HMGCS2, HNRNPA2B1, HNRNPAB, HNRNPH3, HNRNPM, HNRNPR, HSP90AA1, HSP90B1,
HSPA1A, HSPA4, HSPA9, HSPH1, IDH3A, IFT57, IL6, INPP5A, ITGA6, ITIH5, JADE1, JCHAIN, KANK2, KIF14, KIF18B, KLHL21, KRT17, KRT18, LAP3, LIG1, LOX, LRPAP1, LRRC59, LRRFIP1, LSG1,
MAGEA1, MAGEA12, MAGEA3, MAGEA4, MAGEA6, MAN1A1, MCM10, MCM3, MCM5, MCM7, MET, MSH2, MTR, MXRA5, MYBL2, MYL9, MYO9B, NBPF10, NCAPD3, NCAPH, NCOR2, NID1, NOLC1, NOP2, NOTCH2,
NPIPA1, NR4A2, NTRK2, NUCLEOLIN, NUDC, NUP107, NUP155, NUP85, NUP93, ODC1, PCOLCE, PCP4, PDCD11, PDE4B, PFAS, PHF10, PLP2, PLXNB2, PMP22, PNN, POLE, POLR3E, POSTN, PPOX, PPP3CA,
PPRC1, PRKCA, PRKD3, PRKDC, PRRC2C, PRRX1, PSMD1, PWP2, QTRT2, RAD51AP1, RBM6, RFC3, RHOBTB3, RRP12, RUNX3, SCRIB, SDC2, SEC14L1, SERPING1, SETD5, SF3B2, SFRP1, SLC20A1, SLC39A14, SLC7A1,
SLC7A5, SLC7A6, SLCO4A1, SMC1A, SMC2, SMC3, SNX13, SOX9, SPAG9, SPHK1, SRGN, SRRT, STC1, STIP1, SYNM, TACC3, TATDN2, TCERG1, TCF4, TCOF1, TCP1, TENT4A, TESK1, TFPI2, TFRC,
TGFBI, TMEM158, TNFRSF10B, TNS1, TPM1, TRIP13, TTI1, TUBG1, UBAP2L, UBR7, UPF2, USP1, UTP18, VCL, VCP, XPO7, XYLT1, ZBED2, ZEB1, ZMIZ1, ZNF331, ZNF395

Down-regulated or lower (243):
ABCC3 ACYP2 ADORA2B AGA AIF1 AK4 AKR1B10 AKR1C1 AKR1C2 AKR1C3 ALDH1A1 ALDH3A1 ALDH3A2 ALOX5AP AMIGO2 ANG ANK3 AOC1 APOC1 ARF5 ASS1 ATP5MC2 ATRAID BAMBI BCL2A1
BEX3 BIN1 BNIP3L BPHL BTG1 CA12 CALML5 CAMK2N1 CAMLG CAPN3 CCL5 CCNB1IP1 CDC42 CEACAM6 CETN2 CHI3L1 CHP1 CLEC11A CLEC7A CNIH1 COG7 CORO1A COX7A1 COX7A2L CRK
CST7 CSTA CTSD CTSH CX3CR1 CXCL12 CYB5A DCN DDIT4 DECR1 DHCR24 DHCR7 DHRS7 DKK1 DPM3 EBP ECM1 EFNA1 EFNB2 ELOVL6 EPHA3 EPHX1 FABP7 FGF13 FGG
FIS1 FN1 FPR1 FTH1 FXYD3 G6PD GABRP GALNT6 GATA6 GCH1 GPR37 GPX2 GSAP GSTA4 GSTZ1 GTPBP8 GYPC HAUS4 HMGB3 HMGCL HMGCR HNMT HOPX HPGD HPGDS
HTRA1 IER3IP1 IFITM1 IGBP1 IGFBP2 INSIG1 ITM2A JUP KCNE4 KLK6 KRAS KRT10 KRT6A LBH LCN2 LDB2 LGALS2 LGALS3BP LGALS9 LHPP LIPA LMBRD1 LPAR1 LPAR6 LSM2
LST1 LTF LYN LYRM4 MAGT1 MARCKSL1 MB MBP MDK ME1 METRN MLPH MRPS10 MRPS16 MRPS33 MSRB2 MUC5B MYL5 MYO6 NAT1 NDRG2 NDUFB11 NDUFB5 NEU1 NIPSNAP1
NKG7 NMRK1 NPC2 NPY1R NQO1 NRCAM NRN1 NSDHL NVL OPN3 PADI2 PCSK1N PECR PEG3 PELI2 PHLDA2 PHYH PI3 PIK3R3 PIR PLAAT4 PLEKHB1 PLLP PNRC1 PRAF2
PRKCQ PTX3 PYCARD RABAC1 RALA RARRES1 RBP1 RCAN2 RGS10 RNF167 S100A13 S100A14 S100A7 S100A8 S100A9 S100P SCD SCGB2A1 SCNN1A SELENOW SERPINA1 SERPINB1 SFN SHTN1 SIRT5
SLC2A6 SLC35D2 SLN SLPI SMPDL3A SNCA SSR4 STEAP1 TACSTD2 TCEAL1 TFPI THBS1 TIMM22 TIMM9 TMEM14A TMEM187 TMEM45A TMEM97 TNFAIP3 TNNT1 TOX TOX3 TRAPPC6A TRIB2 TRIM16
TSC22D1 TSC22D3 TSPAN15 TSPAN31 TSPAN6 TUBB2A TXNIP UBE2L6 UQCR11 UXT VAMP5 VAMP8 WASHC3 YPEL5 ZIC1 ZNF277 ZNF91 ZNHIT3
